LJP005 SKBR3 24H-GSK-1059615-1.11
Homo sapiens, Enrichr library LINCS L1000 Chem Pert

Set type: genes differentially expressed after treatment with a drug or compound
Resource: https://clue.io/

Up-regulated or higher (60):
KDM5A, FOLH1, UBXN4, GPR137B, SAT1, HLA-E, GULP1, IRS2, NIBAN1, LOC100272216, FOXO4, STC1, N4BP2L2, ANKRA2, POLR1D, GUSBP3, WNT5A, SATB2, HEBP2, TGIF1, GALNT7, DUSP4, ZKSCAN1, CST1, CFD,
ERBB3, CCNG2, PLAU, IFITM1, KAT6B, SLC35E2B, CEMIP, RSRP1, GDF15, ABHD4, ANKRD36B, DDIT4, TFPI, DDR1, TNFSF4, CPD, SLC2A10, MLPH, CDKN1C, FNDC3B, PCMTD2, ERBB2, S100P, NFAT5, IGF2BP3,
NOTCH2NLA, BPGM, LGALS1, ABCA1, FXYD3, CAMK2N1, NQO1, LCN2, IFI27, TRIM22

Down-regulated or lower (66):
ADH1B AK1 ALDH1A1 ALDOC APOA1 ARPP19 C1QBP CACYBP CCNA2 CDC20 CDC25A CDK1 CKS2 CLU DNAJA1 DPYSL2 EBP EFEMP1 EIF4E ENO1 EXT1 FASN FCER1A G3BP1 GSTM3
HIGD1A HSPA1A HSPH1 IDH3A JPT1 KPNA2 LAPTM4B LBR LTB MAGEA3 MAGEA6 MBP MRPL12 MSMO1 NPY NUDC PCP4 PDSS1 PDZK1 PLAC8 PLK1 PLP1 PMP22 PNP PSMG1
REEP1 RPS6KA1 RTN1 SCG5 SERPINA1 SLPI SRM STMN2 TAGLN2 TCL1A TMEM14A TMEM97 TNIK TPM1 TUBB4B UBE2S
